Il6 Erythroid Progenitors Aged GSE130886 1
Mus musculus, Enrichr library RNAseq Automatic GEO Signatures Mouse

Study: GSE130886
Set type: genes differentially expressed between conditions of a GEO RNA-seq study

Up-regulated or higher (250):
1810030O07Rik, 4833439L19Rik, Aaas, Aar2, Ache, Aco1, Adamtsl5, Adar, Ahcy, AI597479, Akap19, Akr7a5, Aldh3a2, Amz1, Ankrd23, Ap1g1, Apaf1, Aqr, Arfgef2, Arfip2, Ash1l, Atp6v1h, AW146154, BC052040, Bend3,
Bltp3a, Bsdc1, Bzw2, C2cd2, Calr3, Cat, Cbl, Ccdc125, Ccdc15, Ccdc157, Ccnf, Cenpt, Champ1, Chek2, Cntrob, Coq10a, Cpped1, Cuedc2, Dcp1a, Dctn2, Ddb1, Deaf1, Dhx34, Dhx35, Dhx57,
Dnaaf5, Dnajc28, Dolpp1, Eif2ak2, Eif2d, Elp2, Ep400, Epc2, Ero1b, Faap100, Fam20b, Fasn, Fastkd3, Fbxl15, Fbxo45, Fermt3, Fkbpl, G6pdx, Gale, Git1, Glb1, Glipr2, Gm12258, Gm14276, Gm20696,
Gm7336, Gna15, Gnaq, Gnb2, Gpaa1, Grina, Gse1, Gsn, Gtf2ird2, Hadh, Hgsnat, Hjurp, Iah1, Ide, Iqcc, Irf2bp2, Kat2a, Klf6, Klf8, Klhdc3, Klhl22, Klhl36, Krabd3, Lyl1, Map2k1,
Map4k4, Mc2r, Mcat, Med15, Mettl13, Mfsd2b, Miip, Mlh1, Mlst8, Mgat1, Morc3, Mpzl1, Muc6, Myo1f, Myo7a, Naga, Naif1, Nat1, Ncapd2, Ndor1, Necap2, Nek9, Nelfcd, Nfkbie, Nphp1,
Nprl3, Nqo1, Nsl1, Oas2, Osbpl2, Osbpl9, Oxnad1, Pcyt2, Peak1, Per2, Pes1, Pex11b, Pgls, Phactr4, Phip, Piezo1, Pla2g15, Plekhm1, Pnpla2, Pold1, Pop1, Pou5f2, Ppme1, Ppp1r3e, Ppp3r1,
Prr14, Prrg4, Ptk2, Ptpn3, Pygb, Rapgef3, Raver2, Rbbp8, Rcan3, Rce1, Rell2, Rev3l, Rhbdd3, Rassf4, Rlf, Rmnd5b, Rnf146, Rnf26, Rnf41, Rph3al, Rps6kc1, Rrp36, Rwdd2b, Scml2, Selenoi,
Senp2, Sgsm3, Sh3gl1, Shb, Sil1, Sirpa, Slc15a2, Slc20a1, Slc20a2, Slc25a10, Slc30a7, Slc30a9, Slc35a3, Slc35a4, Slc35f6, Slc38a9, Slc60a2b, Slc75a1, Slc7a5, Smad3, Snx4, Sp140, Spidr, Srd5a3, St6galnac3,
Stil, Stim2, Stom, Syngr2, Taf2, Tbc1d16, Tbc1d5, Tbl2, Tecr, Ten1, Tmem268, Tnfaip2, Trim12c, Trim25, Trim28, Trip11, Trit1, Tsc1, Tsc2, Tti2, Tuba1b, Tubg1, Ube3b, Ucp2, Ulbp1,
Unc119b, Usp47, Vps37c, Vps72, Wdr6, Xlr4c, Xxylt1, Yeats2, Yju2, Yju2b, Zbed3, Zbtb10, Zbtb43, Zbtb7b, Zdhhc16, Zfp160, Zfp2, Zfp607b, Zfp668, Zfp689, Zfp708, Zfp729a, Zfp846, Zfp850, Zfp874a

Down-regulated or lower (250):
1810062G17Rik, 2210418O10Rik, 4930522L14Rik, Abcc4, Actr2, Actr6, Adam10, Adck1, Agl, AK010878, Alg9, Alpk1, Alpk2, Anapc10, Ankrd50, Antxr1, Aopep, Apip, Apool, Arhgef2, Arln, Atg10, Atp2b4, Atp5if1, Atp5pf,
Atp6-ps, Atp6v1d, Atrip, AU022252, Avpr2, B2m, B4galt1, Bbs12, BC031181, Bola1, Bst2, C1d, C5ar2, Cab39l, Calm1, Canx, Capn10, Cbx3, Ccl25, Ccnyl1, Cebpzos, Cenpw, Cetn3, Cfap210, Chchd1,
Chek1, Chml, Chsy1, Cibar1, Coa3, Commd6, Cox7c, Cox7c-ps1, Crppa, D130007C19Rik, Dbt, Dck, Dipk1a, Dock10, Dync1li1, Eif5a2, Erhrt-ps, Exoc1, Exosc2, Exosc7, Fahd1, Fam169a, Fcf1, Fem1c, Fkbp3,
Fmc1, Foxn2, Furin, Gbp7, Gja1, Gm10053, Cycs, Gm10157, Gm15446, Gm4540, Gm4767, Gnat1, Gnl3l, Gvin1, Gvin4, H3f3b, Hectd2, Hikeshi, Hnrnpa1, Hnrnph2, Ier3ip1, Iffo1, Ifitm3, Igtp, Iigp1, Immp1l,
Insl6, Isoc2a, Itpripl1, Itsn1, Kctd14, Kctd6, Kdelr2, Lamtor5, Lmbr1, Lsm6, Lsm7, Lyrm4, Map1lc3b, Mcmbp, Med21, Mien1, Mpc1, Mrfap1, Mrpl17, Mrpl33, Mrpl42, Mrps14, Mrps18c, Mrps33, mt-Atp6,
mt-Atp8, mt-Cytb, Mterf1a, Mycbp, Ndufa1, Ndufa12, Ndufa7, Ndufb8, Nlrc5, Nmnat1, P3h3, Paip1, Pard6g, Pcnp, Pdcd10, Phkg1, Pigg, Pigw, Pigx, Plpp5, Polr3k, Ppil3, Ppp1r7, Prrc2c, Pstpip1,
Ptges3, Pus3, Pwwp3a, Ranbp1, Ranbp6, Rbbp9, Rbis, Rbx1, Rheb, Rida, Rmi2, Sag, Rpa3, Rpl35, Rpl35rt, Rpp21, Rrn3, Rxylt1, Sap30, Sarnp, Sec23ip, Septin2, Serp2, Serpini1, Set,
Sirt1, Slbp, Slc18b1, Slc22a15, Slc24a5, Gda, Slc39a1, Slu7, Smim11, Snap23, Snrnp25, Snrnp70, Snrpd2, Sri, Srp14, Ss18l2, Ssr1, St13, Sub1, Sumo1, Syce2, Tex30, Tgtp2, Thap4, Them4,
Thoc1, Tial1, Timmdc1, Tm2d1, Tm2d3, Tma7, Tmbim4, Tmco1, Tmem107, Tmem126b, Tmem60, Tmem87a, Tmf1, Tpd52, Trim43b, Twf1, Tzmp1, Uchl3, Uchl5, Usp37, Utp11, Vamp7, Vbp1, Vcf2, Vps13d,
Vps29, Washc4, Wdr76, Xaf1, Yap1, Yme1l1, Zbtb21, Zcchc10, Zcchc2, Zcrb1, Zdhhc13, Zfp455, Zfp472, Zfp59, Zfp60, Zfp719, Zfp72, Zfp808, Zfp870, Zfp931, Zfp934, Zfp940, Zfp968-ps, Zfp991
